Set: Binimetinib_NCI-H596
Species: Homo sapiens
Database: Harmonizome dataset Tahoe Therapeutics Tahoe 100M Perturbation Atlas
Description: Binimetinib perturbation in NCI-H596 cell line (Tahoe Therapeutics)
Set type: drug perturbation
Association: gene-drug perturbation associations by differential expression of gene following drug perturbation
Measurement: gene expression by RNA-seq

Increased expression (100):
GBE1, DSPP, HSP90AB1, DNAJC5, POTEF, LRRFIP1, DSCAM, HERC4, ITPR2, COL1A2, PRELID2, NPM1, EEF2, INHBA, TNS3, MYL6, NAP1L1, MMAB, FNIP1, TTC3, ENO1, GFPT1, HSP90AA1, PTEN, TXNRD1,
ANKRD12, PCBP2, SCAF11, YBX1, PICALM, CAVIN1, ATRX, ZNF292, WAC, VEGFA, RAB1A, ENO2, CALR, IGFBP5, RNF213, KMT2E, LPP, RABGAP1L, RERE, JMJD1C, PLOD2, MBD5, RPS3, RPS12, MYCBP2,
USP34, SPTBN1, AKAP9, PTK2, RUNX1, SERPINA1, RBM15, APLP2, CSDE1, P4HA1, COL5A2, SBF2, RPS27A, LMNA, IGF2BP2, TSC22D1, EHBP1, MYH9, SP100, SBNO1, SNTB1, STAG2, GOLGB1, JARID2, P4HB,
EXOC4, PTGES3, AKAP12, ASH1L, EPS8, CALU, TBC1D22A, SMG1, MYO1E, CDC42BPB, LMO7, HSPB1, LIMCH1, BIRC6, SEC63, C6orf62, SPAG9, EZR, MKLN1, SMARCC1, TRIP12, RPLP0, HSPD1, ARID5B, SRP14

Decreased expression (100):
IGFBP3, NAV2, EFNA5, EXT1, DST, CXCL8, RICTOR, GAPDH, MT2A, GNB1, ROBO2, PDE4D, PDE10A, CDH13, WSB1, ELL2, CNOT2, VMP1, NKD1, MCL1, CANX, HSPA5, SRGAP1, PTPRN2, EGR1,
LOC112694756, NPAS2, OGA, RPLP1, CDKAL1, ERO1A, SERPINE2, PRKCA, MAML3, VCL, FLNB, NAMPT, PSD3, HUWE1, DIAPH2, HSP90B1, SEC31A, SCD, NFAT5, FNDC3A, ANKRD11, HMGA2, MAML2, GPC6, B2M,
HELZ, NHSL1, ANKHD1, FN1, ATP2B1, ZBTB20, HNRNPC, LAMB3, EPB41L3, ERGIC1, DTNA, CCNI, NUFIP2, EIF1, ZMYND8, NCOR1, PDIA3, PTPN12, RBM25, DCBLD2, ROBO1, MARCHF6, NALF1, RPL19, NSMCE2,
ADARB2, SEMA3A, PHF21A, ANKRD17, SMYD3, ITGA3, DOCK4, BAZ2B, PRRC2B, ZFAND3, RPL35A, RORA, EGFR, RTN4, AKAP13, FTL, CTNNB1, NUCKS1, ACTG1, MGAT5, BRIP1, ARID4B, RB1CC1, GRIK1, CHD9
